# Glycyrrhizic acid_NCI-H460

Organism: Homo sapiens
Source: Harmonizome dataset Tahoe Therapeutics Tahoe 100M Perturbation Atlas
Set type: drug perturbation
Association: gene-drug perturbation associations by differential expression of gene following drug perturbation
Measurement: gene expression by RNA-seq

Glycyrrhizic acid perturbation in NCI-H460 cell line (Tahoe Therapeutics)

Increased expression (100):
EEF1G EFNA5 TRIO MDM2 GAPDH PGK1 EEF2 MCL1 LIMCH1 GBE1 PDIA3 CRIM1 ACTG1 FN1 P4HB GPRC5A NUFIP2 TM4SF1 HSP90B1 PKM FLNA NBAS FNDC3B CNOT1 PTEN
ERO1A SRGAP1 WDR43 NUP58 RPL9 HNRNPU IGFBP3 ATP13A3 COL4A6 RPL13A TENT5A BNIP3 SAMD4A MGAT5 TGFBI POTEF BIRC6 LAMA5 KDM6A UBA6 FTH1 ANXA5 SRPK2 PUM2 LUC7L3
KMT2E ASCC3 NACA TENT4A RUNX1 ANKRD17 HERC4 ZNF292 SFPQ S100A6 PDE10A TCERG1 RAI1 ISG15 PLCB4 LMAN1 RPL23 UBR4 DNER ZNF207 NONO GOLGA4 MAP4K4 LDHA RPL17-C18orf32
RASSF8 PRPF40A NFE2L1 CDC73 FLNB SCD RICTOR CCNL1 HELZ RPS2 SFTPA2 SLC2A1 EGLN1 NCKAP1 SPAG9 PPP1R15B ELK4 PSME4 PABPN1 HMGA1 MSN STRN3 CTBP2 AFG2A GIGYF2

Decreased expression (100):
- CD55 (CD55 molecule (Cromer blood group))
- FTL (ferritin light chain)
- TMSB10 (thymosin beta 10)
- CYP1B1 (cytochrome P450 family 1 subfamily B member 1)
- PDE4D (phosphodiesterase 4D)
- HSP90AB1 (heat shock protein 90 alpha family class B member 1)
- VIM (vimentin)
- TPT1 (tumor protein, translationally-controlled 1)
- RPL31 (ribosomal protein L31)
- PM20D1 (peptidase M20 domain containing 1)
- PITPNC1 (phosphatidylinositol transfer protein cytoplasmic 1)
- BASP1 (brain abundant membrane attached signal protein 1)
- PTMA (prothymosin alpha)
- SLC7A2 (solute carrier family 7 member 2)
- TFPI2 (tissue factor pathway inhibitor 2)
- HSP90AA1 (heat shock protein 90 alpha family class A member 1)
- RPS24 (ribosomal protein S24)
- NCOA7 (nuclear receptor coactivator 7)
- MYOF (myoferlin)
- TXNRD1 (thioredoxin reductase 1)
- RPS12 (ribosomal protein S12)
- SLC39A8 (solute carrier family 39 member 8)
- SOX4 (SRY-box transcription factor 4)
- ELL2 (elongation factor for RNA polymerase II 2)
- COL8A1 (collagen type VIII alpha 1 chain)
- RPS3 (ribosomal protein S3)
- INHBA (inhibin subunit beta A)
- VCL (vinculin)
- SH3KBP1 (SH3 domain containing kinase binding protein 1)
- RPS17 (ribosomal protein S17)
- PCBP3 (poly(rC) binding protein 3)
- RPL26 (ribosomal protein L26)
- HSPD1 (heat shock protein family D (Hsp60) member 1)
- RPL19 (ribosomal protein L19)
- CANX (calnexin)
- CALM1 (calmodulin 1)
- RPL32 (ribosomal protein L32)
- IER3 (immediate early response 3)
- RPLP1 (ribosomal protein lateral stalk subunit P1)
- ATXN1 (ataxin 1)
- KYNU (kynureninase)
- NFE2L2 (NFE2 like bZIP transcription factor 2)
- GRAMD1B (GRAM domain containing 1B)
- RPL12 (ribosomal protein L12)
- RPS5 (ribosomal protein S5)
- NUCKS1 (nuclear casein kinase and cyclin dependent kinase substrate 1)
- RPL7A (ribosomal protein L7a)
- IFIH1 (interferon induced with helicase C domain 1)
- BZW1 (basic leucine zipper and W2 domains 1)
- RPS8 (ribosomal protein S8)
- PRKD3 (protein kinase D3)
- IFIT3 (interferon induced protein with tetratricopeptide repeats 3)
- AGTPBP1 (ATP/GTP binding carboxypeptidase 1)
- MAP7 (microtubule associated protein 7)
- AHNAK (AHNAK nucleoprotein)
- RPS27A (ribosomal protein S27a)
- EGR1 (early growth response 1)
- PJA2 (praja ring finger ubiquitin ligase 2)
- RAB3B (RAB3B, member RAS oncogene family)
- ATP2B1 (ATPase plasma membrane Ca2+ transporting 1)
- ARL6IP1 (ARL6 interacting reticulophagy regulator 1)
- SRGN (serglycin)
- RGS2 (regulator of G protein signaling 2)
- SPOCK1 (SPARC (osteonectin), cwcv and kazal like domains proteoglycan 1)
- NR4A2 (nuclear receptor subfamily 4 group A member 2)
- NQO1 (NAD(P)H quinone dehydrogenase 1)
- HNRNPH1 (heterogeneous nuclear ribonucleoprotein H1)
- YWHAB (tyrosine 3-monooxygenase/tryptophan 5-monooxygenase activation protein beta)
- TPM4 (tropomyosin 4)
- P3H2 (prolyl 3-hydroxylase 2)
- RIGI (RNA sensor RIG-I)
- TIMP1 (TIMP metallopeptidase inhibitor 1)
- CCDC68 (coiled-coil domain containing 68)
- DPP10 (dipeptidyl peptidase like 10)
- EZR (ezrin)
- ZBTB38 (zinc finger and BTB domain containing 38)
- IFIT2 (interferon induced protein with tetratricopeptide repeats 2)
- S100A10 (S100 calcium binding protein A10)
- TMTC2 (transmembrane O-mannosyltransferase targeting cadherins 2)
- RPL36A (ribosomal protein L36a)
- OASL (2'-5'-oligoadenylate synthetase like)
- GNAS (GNAS complex locus)
- EIF4A1 (eukaryotic translation initiation factor 4A1)
- NAP1L1 (nucleosome assembly protein 1 like 1)
- SLC7A11 (solute carrier family 7 member 11)
- SLC2A3 (solute carrier family 2 member 3)
- DST (dystonin)
- BMERB1 (bMERB domain containing 1)
- TMSB4X (thymosin beta 4 X-linked)
- CALM2 (calmodulin 2)
- ALPK2 (alpha kinase 2)
- LSAMP (limbic system associated membrane protein)
- RPL37A (ribosomal protein L37a)
- RPL5 (ribosomal protein L5)
- SLC44A1 (solute carrier family 44 member 1)
- ESM1 (endothelial cell specific molecule 1)
- BTG1 (BTG anti-proliferation factor 1)
- CCT4 (chaperonin containing TCP1 subunit 4)
- PTGR1 (prostaglandin reductase 1)
- IQGAP1 (IQ motif containing GTPase activating protein 1)
